Set: CRCGN014_HEPG2_24H:C09
Species: Homo sapiens
Database: Harmonizome dataset Carcinogenome Chemical Perturbation Carcinogenicity Signatures
Description: bromodichloromethane 40.2 um perturbation at 24 h in HEPG2 (Carcinogenome)
Set type: small molecule perturbation
Association: gene-small molecule perturbation associations by differential expression of gene following small molecule perturbation
Measurement: gene expression by L1000 assay

Increased expression (58):
MOK MAP7 CIAO3 CXCL2 NOTCH1 KCNK1 CHN1 HERC6 NUDT9 MAMLD1 GPER1 BZW2 YIF1B ABCC5 EGF NOSIP CCNF ECEL1 LPAR2 MYLK SQOR TAF15 DCUN1D4 ADGRE5 RXYLT1
DMTF1 BACE2 CAPN11 CLDN6 RELB CHRM3 ACE2 CYCS ROPN1B HGD LEMD3 CCT6B SLC27A3 NECAB2 SSUH2 PLA2G3 SLC30A3 NME2 SEC31B INPP4B MTM1 ADM2 P2RX2 TREML2 PNKP
DUX4 EVX1 ARHGDIG BCO1 SLC10A2 MMP2 ZHX2 IKBKE

Decreased expression (39):
- LDHD (lactate dehydrogenase D)
- ST6GALNAC2 (ST6 N-acetylgalactosaminide alpha-2,6-sialyltransferase 2)
- KDM3A (lysine demethylase 3A)
- HACD3 (3-hydroxyacyl-CoA dehydratase 3)
- TLR4 (toll like receptor 4)
- MRPS2 (mitochondrial ribosomal protein S2)
- ZDHHC6 (zDHHC palmitoyltransferase 6)
- TRIB3 (tribbles pseudokinase 3)
- HERPUD1 (homocysteine inducible ER protein with ubiquitin like domain 1)
- ZNF586 (zinc finger protein 586)
- CDC20 (cell division cycle 20)
- ADI1 (acireductone dioxygenase 1)
- DHRS7 (dehydrogenase/reductase 7)
- HSD17B11 (hydroxysteroid 17-beta dehydrogenase 11)
- CCNB2 (cyclin B2)
- MRPS16 (mitochondrial ribosomal protein S16)
- GOLT1B (golgi transport 1B)
- COG7 (component of oligomeric golgi complex 7)
- TUBB6 (tubulin beta 6 class V)
- DNAJA3 (DnaJ heat shock protein family (Hsp40) member A3)
- ZMIZ1 (zinc finger MIZ-type containing 1)
- CCDC86 (coiled-coil domain containing 86)
- CDKN1B (cyclin dependent kinase inhibitor 1B)
- CHMP4B (charged multivesicular body protein 4B)
- RRP12 (ribosomal RNA processing 12 homolog)
- THAP11 (THAP domain containing 11)
- NACC2 (NACC family member 2)
- CLIC4 (CLIC family member 4)
- PPP1R26 (protein phosphatase 1 regulatory subunit 26)
- YME1L1 (YME1 like 1 ATPase)
- ISOC1 (isochorismatase domain containing 1)
- CAB39 (calcium binding protein 39)
- ATP6V1D (ATPase H+ transporting V1 subunit D)
- PPP2R3C (protein phosphatase 2 regulatory subunit B''gamma)
- RGS2 (regulator of G protein signaling 2)
- ABHD11 (abhydrolase domain containing 11)
- HCAR3 (hydroxycarboxylic acid receptor 3)
- HEATR1 (HEAT repeat containing 1)
- PSMD2 (proteasome 26S subunit ubiquitin receptor, non-ATPase 2)
